Gene list: IC-261
Species: Homo sapiens
Database: Enrichr library LINCS L1000 Chem Pert Consensus Sigs
Set type: genes differentially expressed after treatment with a drug or compound
Resource: https://maayanlab.cloud/sigcom-lincs/#/Download

Up-regulated or higher (247):
ABCC4 ACOT9 ACTA1 ACTC1 ACTN1 ACTN4 ALCAM ANXA1 ANXA3 APOBEC3B ARAP2 ARHGAP6 ASAP2 ATP8A1 AURKA BAG2 BICD2 BIK BOP1 CAPN2 CAPRIN2 CARM1 CAV1 CAVIN1 CCDC86
CCL13 CCL18 CCL2 CCN1 CCN2 CD151 CD209 CD44 CD9 CDC20 CDKN3 CDR2 CDS1 CENPE CHMP4A CHORDC1 CHST11 CLEC10A COCH COL4A2 COL4A6 COL9A2 COLEC12 CSGALNACT1 CSRP1
CTSB CTSZ CWH43 DAAM1 DDX10 DKK1 DLC1 DNAJB2 DNAJC2 DNM1L DSC3 DSG3 DSP DUSP7 DVL1 EFNB2 EIF4G1 EIF5B ELOVL1 EMILIN1 ENC1 EPCAM ESF1 ESYT1 F13A1
FGF13 FHL2 FLNA FLNB FN1 FOSL1 FST FSTL1 FSTL3 GALNT3 GLIPR1 GLS GNA11 GOLIM4 GPR171 GPRC5A GRB10 GSPT1 HACD1 HBEGF HIGD1A HMGCS1 HOXB6 HPCAL1 HSP90AA1
HSPA8 ID1 IFRD2 IL32 INPP1 INPP4B IPO13 IRAK1 ITGA5 ITGA6 ITGB4 JAG1 JUN KIF14 KIF5B KLF5 KLF6 KLHL21 KLK10 KLK2 KLK3 KLK6 KRT14 KRT16 KRT17
KRT18 KRT5 KRT6A KRT6B KRT81 LAMC2 LEF1 LMNA LMO4 LRRFIP1 MAD1L1 MAST2 MICAL2 MICALL1 MKNK1 MLXIP MPP1 MT1E MT1F MT1G MT1H MT1HL1 MYBL1 MYH9 MYO5A
NAA15 NCF2 NFATC3 NKX3-1 NMU NOP2 NOP56 NSMF ODC1 P2RY14 P3H2 PALLD PARP12 PAWR PDE4D PDGFC PDLIM7 PFDN2 PFKP PGC PHLDA1 PHLDA2 PIEZO1 PKP1 PLA2G7
PLEK2 PMEPA1 PMP22 PNO1 POSTN PPP3CA PRF1 PRKCA PRR7 PUM3 RAB3B RAD23A RDH11 RELB REXO2 RHOC RHOF RIOX2 RNF19B RPL36AL RRP15 RRS1 S100A10 S100A2 S100A6
SAMD4A SDC2 SEC62 SEMA3B SERPINB5 SERPINE1 SFN SLC16A1 SLC2A1 SLC7A1 SLC9D1 SMS SMTN SMURF2 SMYD2 SPARCL1 SPATS2L SPHK1 SPRR1B STAP1 STK26 TAOK3 TCL1A TEAD4 TGFA
TGFBI TIMM9 TLE1 TM9SF3 TMPRSS2 TNFRSF12A TPD52L2 TPM1 TPM4 TPSAB1 TPSB2 TRIM29 TUBB2A UBE2S USP13 USP7 UTP14A WDR1 WSB2 YBX3 ZNF512B ZYX

Down-regulated or lower (245):
PDZD2 LGALS3BP CX3CR1 ELF3 CACNA2D2 CFH CLINT1 DNMT3B GSTA4 ABCA8 ENPEP ZSCAN18 TXNDC9 DNAJB4 HSPA13 BET1 UCP2 LPCAT1 GATM NXT2 CXCL14 LZTFL1 PBX3 ECM2 ASRGL1
ATP6V1A MX2 SCGB2A1 MEIS1 ZNF586 UCHL1 PNRC1 DHX40 FCGBP TOP2A PHF21A CFI CXCL6 IFIT3 ERAP1 STMN2 MINDY1 TNFSF10 TFPI2 BBOX1 CYP4B1 ORAI3 HERC6 DHRS3 AHCY
CLU EFNB3 UBE2A RBBP4 DACT1 TFPI PDZK1 PROM1 ESR1 ZNF264 HSPA1A RAD9A OLFM1 TOPBP1 ADH5 NPY1R TSPAN13 IDH1 GALNT6 HBP1 MDK AHR CLDN10 PIK3R1 SHMT1
PDE1A RBP1 STC1 ZNF587 CTSO DLD WFDC2 FBXW12 FMO2 PLAC8 HOXA5 ACKR3 IRX5 FMO5 NDUFB11 MAB21L2 INSIG1 MAB21L1 CP GNG11 BST2 BBS1 EIF5A NAMPT MEIS2
MAGT1 TAC1 PLAAT4 S100A8 HNRNPH2 CFB RASGRP1 ATP9A LY6E DCN ANG ZDHHC13 OLFML3 S100A9 NQO1 TRIM22 SOX11 CDKN1C DEFB1 TXNL4B ADGRL4 WEE1 AGT TSC22D1 FNBP1L
CASP1 ISL1 IFI44 CES1 IFITM1 LCN2 OAS2 NDN NOVA1 OXR1 BEX4 MMUT ADD3 HILPDA SMARCA1 HABP2 MARCKS PPFIBP2 OBSL1 FBXO3 CDKN2C CDK1 MDFIC SCPEP1 ALDH2
WWOX GPX2 CHI3L1 DDB2 KLHDC2 RBPMS NCAM1 MXRA5 MARCKSL1 C4BPA GOLPH3L CYP2J2 TMED10 LEPR SRPK2 NRCAM PPP1R3C ANXA9 SHOX2 IFI6 HMGCR ALDH3B2 IDH2 LRRC17 TSC22D3
LMO2 GLCE CYP4F3 CXCL5 DEPP1 DBI TCIM CD200 EIF4EBP2 BEX1 RTN3 KCNJ16 VAV3 RTP4 AQP1 FGB HP SEMA5A RSAD2 FGG AKR1C3 SPINK1 BAG6 PDGFD PBX1
ZNF160 PVALB SPINK2 ALDH1L1 ADH1C GNPDA1 PIGT DNAJC12 CPD ATP5MC2 DCPH1 PDCD4 SLC67A1 FGF1 C1RL CRABP2 MANSC1 PAPSS2 UBR7 TCN1 SUPV3L1 IFIT1 SRGN IFI44L CEACAM6
SCNN1A UGT2B28 RNMT TMEM59 VCAM1 FAM13B CLDN5 COX5B OAS1 YPEL5 THBS2 MX1 HERC5 UBE2C HPGD KLF2 ISG15 ARHGAP32 RHOBTB1 SALL2
